Set: CRCGN015_MCF10A_48H:M10
Species: Homo sapiens
Database: Harmonizome dataset Carcinogenome Chemical Perturbation Carcinogenicity Signatures
Description: methylhydrazine sulfate 100.8 um perturbation at 48 h in MCF10A (Carcinogenome)
Set type: small molecule perturbation
Association: gene-small molecule perturbation associations by differential expression of gene following small molecule perturbation
Measurement: gene expression by L1000 assay

Increased expression (8):
ZNF589, PRKCH, HERC6, SNX11, IFI44L, PELI2, TRIM22, PLA2G2D

Decreased expression (5):
- AKR7A2 (aldo-keto reductase family 7 member A2)
- S100A8 (S100 calcium binding protein A8)
- AKR7A3 (aldo-keto reductase family 7 member A3)
- MT2A (metallothionein 2A)
- KRT14 (keratin 14)
